Organism: Homo sapiens
Source: Harmonizome dataset LINCS L1000 CMAP Signatures of Differentially Expressed Genes for Small Molecules
Set type: small molecule perturbation
Association: gene-small molecule associations by differential expression of gene following small molecule perturbation
Measurement: gene expression by L1000 assay

Increased expression (78):
1060P11.3, ABHD4, ALDOB, ALOX5AP, APOC1, BCL6, BLVRB, CD74, CD93, CEBPA, CEP15, CFB, CFD, CLPX, COL3A1, CP, CXCL14, DAB2, EFNA1, FABP1, FBP1, FGFR2, GJA1, HLA-DPA1, HLA-DRA,
HLA-DRB1, HMOX1, HOPX, HSPB8, IFI30, IGL, IPO13, IRF8, LIMCH1, LYZ, MAMLD1, MATN2, MECOM, MGP, MMP7, MPZL2, MSLN, NEDD9, NEFH, NELL2, ORM1, PDGFRA, PDZK1IP1, PIR, PLCB1,
POLD4, POSTN, PSD3, PTN, PTPRC, RAB31, REG1A, RGCC, RHOBTB1, ROBO1, S100A8, SCD, SEL1L3, SELENBP1, SLC2A5, SLC4A4, SLC6A8, SOCS2, SULF1, TFF1, TNFAIP2, TNS1, TSC22D3, TYROBP, UCP2,
VTCN1, YPEL5, ZNF423

Decreased expression (45):
- CXCL13 (C-X-C motif chemokine ligand 13)
- AREG (amphiregulin)
- TM4SF1 (transmembrane 4 L six family member 1)
- MED1 (mediator complex subunit 1)
- PHLDA1 (pleckstrin homology like domain family A member 1)
- DKK1 (dickkopf Wnt signaling pathway inhibitor 1)
- NPTX2 (neuronal pentraxin 2)
- MAGEA3 (MAGE family member A3)
- CCND1 (cyclin D1)
- FABP5 (fatty acid binding protein 5)
- CTNNAL1 (catenin alpha like 1)
- ANXA3 (annexin A3)
- GADD45A (growth arrest and DNA damage inducible alpha)
- UAP1 (UDP-N-acetylglucosamine pyrophosphorylase 1)
- IGFBP4 (insulin like growth factor binding protein 4)
- FSCN1 (fascin actin-bundling protein 1)
- PPIF (peptidylprolyl isomerase F)
- CD44 (CD44 molecule (IN blood group))
- CCN1 (cellular communication network factor 1)
- UBR7 (ubiquitin protein ligase E3 component n-recognin 7)
- YWHAE (tyrosine 3-monooxygenase/tryptophan 5-monooxygenase activation protein epsilon)
- GULP1 (GULP PTB domain containing engulfment adaptor 1)
- PAWR (pro-apoptotic WT1 regulator)
- FOSL1 (FOS like 1, AP-1 transcription factor subunit)
- CAV1 (caveolin 1)
- INHBA (inhibin subunit beta A)
- SCG2 (secretogranin II)
- CD59 (CD59 molecule (CD59 blood group))
- DUSP4 (dual specificity phosphatase 4)
- BTG3 (BTG anti-proliferation factor 3)
- ITGA6 (integrin subunit alpha 6)
- PRSS3 (serine protease 3)
- EIF5A (eukaryotic translation initiation factor 5A)
- MAGEA6 (MAGE family member A6)
- CANX (calnexin)
- DUSP5 (dual specificity phosphatase 5)
- ACTN1 (actinin alpha 1)
- SLC20A1 (solute carrier family 20 member 1)
- PLAT (plasminogen activator, tissue type)
- APP (amyloid beta precursor protein)
- CAV2 (caveolin 2)
- AKAP12 (A-kinase anchoring protein 12)
- IER3 (immediate early response 3)
- SLC35F2 (solute carrier family 35 member F2)
- PCSK1 (proprotein convertase subtilisin/kexin type 1)

Gene list: BRD-K49865102_PD-0325901_BT20_24_h_0.04_um
